BRD-A13650332_Flucloxacillin sodium_HCC515_24.0_h_10.0_um
Homo sapiens, Harmonizome dataset LINCS L1000 CMAP Signatures of Differentially Expressed Genes for Small Molecules

Set type: small molecule perturbation
Association: gene-small molecule associations by differential expression of gene following small molecule perturbation
Measurement: gene expression by L1000 assay

Increased expression (53):
PDGFC, CD24, CLEC2B, CRELD2, RGCC, PLA2G4A, ADAMTS1, MAP7, CPA3, MAOA, GCLC, FN1, TPSAB1, MPZL2, PON3, CCN1, PRG2, HSD17B6, DIPK1A, IGHM, CXADR, ARID5B, 1060P11.3, TACSTD2, RTN1,
TPSB2, VTCN1, OSBPL10, TGFBR2, QPCT, SGK1, NXN, ATP6V1D, UGDH, CYP4B1, MMP2, ARG2, PPL, S100A8, HLA-DQA1, AQP3, UBE2J1, CXCL9, FBLN1, GJA1, IFT57, S100A9, PEG10, LMO3, FCER1A,
DST, GASK1B, TNFRSF21

Decreased expression (32):
TSPAN8, RPL37A, ADGRG2, PXMP2, EPHA3, RPS11, RPL27A, PDE4DIP, ADD3, SCRG1, BST2, DDX17, CXCL2, G0S2, COL9A3, FADS1, CXCL3, SRSF6, SET, SYNM, CRIP1, PLAC8, PTGES, SGCB, ACACB,
PROM1, GOLM1, ANO1, CXCL8, PTMA, GATM, HOXC6
